Organism: Homo sapiens
Source: Harmonizome dataset LINCS L1000 CMAP Signatures of Differentially Expressed Genes for Small Molecules
Set type: small molecule perturbation
Association: gene-small molecule associations by differential expression of gene following small molecule perturbation
Measurement: gene expression by L1000 assay

Increased expression (80):
1060P11.3, A2M, ADAMDEC1, ALDH5A1, ANGPTL2, APLP1, ATP2B4, BACE2, BAG6, BIK, BLNK, CA1, CA2, CAV1, CAV2, CD38, CD47, CFB, CHGA, CHI3L1, CLCA1, CLGN, COL1A2, COL4A5, CP,
CPE, CPM, CYP4B1, DHCR24, EFNB2, EGLN3, ENO1, EZR, FAR2, FASN, FBLN1, FEZ2, GPM6A, GYG2, IDH2, IGFBP2, IGL, IL1R1, LCN2, LGALS4, LGALS9, LUM, MAOA, MAPKAPK5, MMP9,
MXRA5, NMU, NUCB1, OLFM4, OLR1, PCSK1, PLAU, PRKAR2B, PSPH, PTGS1, RGCC, RNF167, RUBCNL, SCARB2, SCD, SEL1L3, SELENBP1, SELENOP, SERPINF1, SERPING1, SLC2A5, SPINK1, STX1A, SULT1C2, THY1,
TMEM158, TMEM45A, TOM1L1, TPP1, WLS

Decreased expression (142):
ACBD3 ADAMTS1 ADNP ADO AKAP12 ANK3 APOLD1 ARMCX3 ARMCX6 AURKA BAG3 BAG5 BLCAP BTG1 CBR3 CCNA2 CCR7 CDC25A CDC42EP3 CDCA4 CDK7 CDKN1A CDKN1B CDR2 CEBPB
CHIC2 CRYAB CSTF1 CYTL1 DAPK1 DDIT4 DEFB1 DKK1 DLC1 DNAJB1 DUSP1 DUSP5 FBXO34 FEM1C FHL2 FOSL1 FOXO3 FXYD5 FZD7 GADD45B GEM GNAS GSPT2 HEY1 HMGB2
HMOX1 HNRNPA1 HOMER1 HOXA5 HOXC6 HSPA1A HSPA8 HTR2B IER3 IER5 IFIT5 IGFBP4 IMP3 INPP1 ISG20L2 JMJD6 JUN KAT6A KBTBD2 KEAP1 KLF2 KLK10 KRT14 KRT5 KRT6B
KRT7 MAPK6 MED13 MGAT2 MGP MKNK2 MLLT11 MRPS2 MRPS30 MSH6 MT1X MYC NET1 NFKBIA NR2F2 NUP98 NXT1 OSER1 PACSIN3 PDGFA PFKP PHLDA1 PLK1 PLK2 PRPF4
RAB22A RAP2B RBM15 RBMS1 RCAN1 RHOB RNF139 RPL36 RPL36AL RPP38 RRAS2 RRP8 RYBP SACS SAP30 SEC24B SGK1 SLC61A1 SMAD3 SMAD7 SUV39H1 TAF9 TBP TBPL1 TFAP2B
TGFBR2 TGFBR3 TGIF1 THAP11 TIMM9 TLE1 TM4SF1 TP53BP2 TRIM32 TSPYL5 UMPS VCAN WEE1 YTHDF1 ZFP36L2 ZNF22 ZNF586

Gene list: BRD-U00779237_-666_HA1E_6.0_h_10.0_um
